CPC019 HCC515 6H-BRD-K03814443-10.0
Homo sapiens, Enrichr library LINCS L1000 Chem Pert

Set type: genes differentially expressed after treatment with a drug or compound
Resource: https://clue.io/

Up-regulated or higher (43):
ATG13 TAF6 YME1L1 DOCK6 BRD3OS GCLC LMX1B COPS8 IPPK ADCY9 CDH3 RB1 CCDC30 MPP3 KRIT1 CHML DNMT1 DGCR6L TBC1D1 CNDP2 MICALL1 COPS7B INF2 NPAS2 NFKBIB
ING1 ADAM22 IFT74 KRT31 NR0B2 NR0B1 INTS9 FGA ALG12 CXCR5 TMPRSS3 SFRP1 IL6ST MAPKBP1 AAGAB NHLRC2 IQSEC3 CCNC

Down-regulated or lower (27):
- EEF1D (eukaryotic translation elongation factor 1 delta)
- ALDOA (aldolase, fructose-bisphosphate A)
- NOP14-AS1 (NOP14 antisense RNA 1)
- ETHE1 (ETHE1 persulfide dioxygenase)
- SIKE1 (suppressor of IKBKE 1)
- SLC22A1 (solute carrier family 22 member 1)
- GDI2 (GDP dissociation inhibitor 2)
- C6orf62 (chromosome 6 open reading frame 62)
- PRKAR1B (protein kinase cAMP-dependent type I regulatory subunit beta)
- PLXNA1 (plexin A1)
- SSTR3 (somatostatin receptor 3)
- CLDN14 (claudin 14)
- IFNA2 (interferon alpha 2)
- RFC5 (replication factor C subunit 5)
- GAR1 (GAR1 ribonucleoprotein)
- ARL4C (ARF like GTPase 4C)
- CAPRIN1 (cell cycle associated protein 1)
- CREBBP (CREB binding lysine acetyltransferase)
- CD84 (CD84 molecule)
- HCG4B (HLA complex group 4B)
- ATP6V0E2 (ATPase H+ transporting V0 subunit e2)
- CALCB (calcitonin related polypeptide beta)
- PRKAR1A (protein kinase cAMP-dependent type I regulatory subunit alpha)
- NCK2 (NCK adaptor protein 2)
- B9D2 (B9 domain containing 2)
- DNAJC22 (DnaJ heat shock protein family (Hsp40) member C22)
- RHOA (ras homolog family member A)
